Set: Radotinib_NCI-H1573
Species: Homo sapiens
Database: Harmonizome dataset Tahoe Therapeutics Tahoe 100M Perturbation Atlas
Description: Radotinib perturbation in NCI-H1573 cell line (Tahoe Therapeutics)
Set type: drug perturbation
Association: gene-drug perturbation associations by differential expression of gene following drug perturbation
Measurement: gene expression by RNA-seq

Increased expression (100):
GPRC5A EGR1 FTH1 STC1 LOC112694756 PKM PHLDA1 CYP24A1 CEMIP POTEF CXCL8 GRB10 SAMD4A RPS4X MCL1 CALM1 EFNA5 CEACAM5 RPS3 SLCO4A1 NFKBIA AREG FRY FOSB CD55
HSP90AA1 FOS HSPA8 EEF2 RPL3 TMEM45B MSN BACE2 SOD2 RAPGEF2 SQOR ATP1B1 TNFAIP3 ENO1 RNF213 ENO2 VEGFA HMGA1 EP400 SAMD5 C1D BCL9L IFI44L NFKB2 PER2
SF3A1 TTC3 CD47 DIAPH1 MT2A CST3 HLA-A KMT2D MYL6 ATP11A FBRS PPP1R15A ADAM28 ANTXR2 SMAD3 NPM1 ITGB4 PAWR KDM6B CD46 CXCL1 ZNF185 TPCN1 DDX18 VIM
DHFR GABARAPL1 EXT1 BIRC3 CITED2 TXNIP AKAP9 ELK4 SLK LRP5 IRAK2 GSAP SCFD2 NTSR1 PAG1 CAV2 BCAR1 ATP2C2 FAM13A SACK1A CES1 TPM3 RNF149 SHC1 SEMA3A

Decreased expression (100):
TXNRD1, GAPDH, CAV1, HSPA5, PDE4D, ERO1A, ASPH, PTPRM, SLC7A11, HSP90B1, MYOF, SPAG9, AKR1C1, HERC4, AHNAK, GBE1, PDLIM5, MKI67, THSD4, VCL, PPFIA1, TBC1D22A, GSK3B, OSMR, PATJ,
NABP1, RIMS2, GCLC, H1-0, RBM39, DNAJC3, HNRNPA2B1, RAB1A, PPP6R3, CEACAM6, TAS2R14, UBC, NAMPT, TOP1, PDIA3, ANXA2, USP34, ELL2, JMJD1C, CANX, TES, PGK1, CSNK1A1, STAT1, SEMA4B,
MAP7, NFE2L2, LRP1B, FBXO11, PM20D1, YWHAZ, BRWD3, PRRC2C, DSCAM, BZW1, GPHN, CUX1, NF1, ZC3H11A, AGAP1, BBX, GLS2, UGDH, ACTG1, BIRC6, IGFBP5, KDM3A, USP53, PUM2, RABGEF1,
HNRNPU, CTNNA1, BRIP1, RPS25, FNDC3B, KDM2A, GPC6, NBEAL1, TMTC2, MYO1E, HDLBP, ZMYM2, TSC22D2, RICTOR, GPAT3, ARIH1, MAP3K20, NHS, ASH1L, KCNMA1, EGLN3, AP1S3, EIF1, TMOD3, SEMA3C
